Organism: Homo sapiens
Source: Enrichr library HDSigDB Human 2021
Set type: gene signatures collected for Huntington's disease research
Resource: https://www.hdinhd.org/

Genes (147):
- PKIB (cAMP-dependent protein kinase inhibitor beta)
- GBE1 (1,4-alpha-glucan branching enzyme 1)
- ZNF160 (zinc finger protein 160)
- MIR22HG (MIR22 host gene)
- UFD1 (ubiquitin recognition factor in ER associated degradation 1)
- PTRH2 (peptidyl-tRNA hydrolase 2)
- KATNBL1 (katanin regulatory subunit B1 like 1)
- SNN (stannin)
- ZNF791 (zinc finger protein 791)
- KLHL4 (kelch like family member 4)
- GEMIN6 (gem nuclear organelle associated protein 6)
- TRAM1 (translocation associated membrane protein 1)
- CHURC1 (churchill domain containing 1)
- RNF170 (ring finger protein 170)
- SYPL1 (synaptophysin like 1)
- ZFP2 (ZFP2 zinc finger protein)
- TCEAL7 (transcription elongation factor A like 7)
- LIAS (lipoic acid synthetase)
- HBP1 (HMG-box transcription factor 1)
- IFIT1B (interferon induced protein with tetratricopeptide repeats 1B)
- RAB33B (RAB33B, member RAS oncogene family)
- SGCB (sarcoglycan beta)
- SKIDA1 (SKI/DACH domain containing 1)
- TCERG1 (transcription elongation regulator 1)
- RUFY1 (RUN and FYVE domain containing 1)
- FECH (ferrochelatase)
- GPR34 (G protein-coupled receptor 34)
- NIPSNAP2 (nipsnap homolog 2)
- CAV2 (caveolin 2)
- DARS2 (aspartyl-tRNA synthetase 2, mitochondrial)
- DNAAF11 (dynein axonemal assembly factor 11)
- MED30 (mediator complex subunit 30)
- ATG10 (autophagy related 10)
- ATP6AP1L (ATPase H+ transporting accessory protein 1 like (pseudogene))
- GORAB (golgin, RAB6 interacting)
- POP4 (POP4 ribonuclease P/MRP subunit)
- ZNF367 (zinc finger protein 367)
- CPPED1 (calcineurin like phosphoesterase domain containing 1)
- DHRS7 (dehydrogenase/reductase 7)
- INO80C (INO80 complex subunit C)
- ZNF239 (zinc finger protein 239)
- CCNE2 (cyclin E2)
- SNAPIN (SNAP associated protein)
- ZNF248 (zinc finger protein 248)
- BORCS7 (BLOC-1 related complex subunit 7)
- FBXL5 (F-box and leucine rich repeat protein 5)
- GSTM4 (glutathione S-transferase mu 4)
- CMC1 (C-X9-C motif containing 1)
- CRYL1 (crystallin lambda 1)
- C8orf44-SGK3 (C8orf44-SGK3 readthrough)
- ZNF665 (zinc finger protein 665)
- SNX4 (sorting nexin 4)
- EIF2B3 (eukaryotic translation initiation factor 2B subunit gamma)
- ZNF347 (zinc finger protein 347)
- ZNF429 (zinc finger protein 429)
- XRCC5 (X-ray repair cross complementing 5)
- ARB2A (ARB2 cotranscriptional regulator A)
- XRN2 (5'-3' exoribonuclease 2)
- NUCKS1 (nuclear casein kinase and cyclin dependent kinase substrate 1)
- RCBTB2 (RCC1 and BTB domain containing protein 2)
- IFIT2 (interferon induced protein with tetratricopeptide repeats 2)
- WLS (Wnt ligand secretion mediator)
- BIVM (basic, immunoglobulin-like variable motif containing)
- NIPSNAP3B (nipsnap homolog 3B)
- FAM204A (family with sequence similarity 204 member A)
- COQ3 (coenzyme Q3, methyltransferase)
- MSH3 (mutS homolog 3)
- SNRPB2 (small nuclear ribonucleoprotein polypeptide B2)
- FAABTP (fatty acid amide binding transmembrane protein)
- BTF3L4 (basic transcription factor 3 like 4)
- EBAG9 (estrogen receptor binding site associated antigen 9)
- LRRN3 (leucine rich repeat neuronal 3)
- MNAT1 (MNAT1 component of CDK activating kinase)
- ENY2 (ENY2 transcription and export complex 2 subunit)
- CCDC71L (coiled-coil domain containing 71 like)
- MPHOSPH6 (M-phase phosphoprotein 6)
- MBLAC2 (metallo-beta-lactamase domain containing 2)
- IFT46 (intraflagellar transport 46)
- ZFP37 (ZFP37 zinc finger protein)
- RBM34 (RNA binding motif protein 34)
- TIMCC (TIM double twin CX3C motif chaperone)
- DENND10 (DENN domain containing 10)
- METTL8 (methyltransferase 8, tRNA N3-cytidine)
- MIER1 (MIER1 transcriptional regulator)
- LRRC40 (leucine rich repeat containing 40)
- PRKAA1 (protein kinase AMP-activated catalytic subunit alpha 1)
- DENND10P1 (DENND10 pseudogene 1)
- DECR2 (2,4-dienoyl-CoA reductase 2)
- HAUS2 (HAUS augmin like complex subunit 2)
- EIF4B (eukaryotic translation initiation factor 4B)
- ANKRA2 (ankyrin repeat family A member 2)
- DIPK1A (divergent protein kinase domain 1A)
- SRSF12 (serine and arginine rich splicing factor 12)
- STK3 (serine/threonine kinase 3)
- SFXN1 (sideroflexin 1)
- SLC25A17 (solute carrier family 25 member 17)
- TAF1B (TATA-box binding protein associated factor, RNA polymerase I subunit B)
- ELP2 (elongator acetyltransferase complex subunit 2)
- PRPSAP2 (phosphoribosyl pyrophosphate synthetase associated protein 2)
- KLHL7 (kelch like family member 7)
- NSMCE1 (NSE1 component of SMC5/6 complex)
- AKAP7 (A-kinase anchoring protein 7)
- LGALS8 (galectin 8)
- RSRC1 (arginine and serine rich coiled-coil 1)
- SORD (sorbitol dehydrogenase)
- ZNF880 (zinc finger protein 880)
- CWC27 (CWC27 spliceosome associated cyclophilin)
- MREG (melanoregulin)
- IDH1 (isocitrate dehydrogenase (NADP(+)) 1)
- NOVA1 (NOVA alternative splicing regulator 1)
- CETN3 (centrin 3)
- PDSS2 (decaprenyl diphosphate synthase subunit 2)
- LYRM2 (LYR motif containing 2)
- PIGP (phosphatidylinositol glycan anchor biosynthesis class P)
- RWDD2B (RWD domain containing 2B)
- RNF13 (ring finger protein 13)
- RBM43 (RNA binding motif protein 43)
- PTPRF (protein tyrosine phosphatase receptor type F)
- TBC1D23 (TBC1 domain family member 23)
- CNTN6 (contactin 6)
- RIOK2 (RIO kinase 2)
- CEP57 (centrosomal protein 57)
- FAF1 (Fas associated factor 1)
- RAB2B (RAB2B, member RAS oncogene family)
- P2RY12 (purinergic receptor P2Y12)
- PDZD11 (PDZ domain containing 11)
- GINM1 (glycosylated integral membrane protein 1)
- WSB1 (WD repeat and SOCS box containing 1)
- RFC4 (replication factor C subunit 4)
- NIPSNAP3A (nipsnap homolog 3A)
- SPATA6L (spermatogenesis associated 6 like)
- MPP1 (MAGUK p55 scaffold protein 1)
- RAE1 (ribonucleic acid export 1)
- PTS (6-pyruvoyltetrahydropterin synthase)
- IFT38 (intraflagellar transport 38)
- ANKRD49 (ankyrin repeat domain 49)
- PEX3 (peroxisomal biogenesis factor 3)
- IFIT1 (interferon induced protein with tetratricopeptide repeats 1)
- BBS5 (Bardet-Biedl syndrome 5)
- TRMT6 (tRNA methyltransferase 6 non-catalytic subunit)
- SCFD1 (sec1 family domain containing 1)
- HMGCLL1 (3-hydroxy-3-methylglutaryl-CoA lyase like 1)
- COMMD3 (COMM domain containing 3)
- ICA1 (islet cell autoantigen 1)
- ADPRM (ADP-ribose/CDP-alcohol diphosphatase, manganese dependent)
- SGK3 (serum/glucocorticoid regulated kinase family member 3)
- SLC25A40 (solute carrier family 25 member 40)

Set: Cortex RNA M42 Module (Lightcyan1) PMID26900923
Study: PMID:26900923
